ARC (NSC 188491) 302576 human GSE13477 sample 2503
Homo sapiens, Enrichr library Drug Perturbations from GEO

Study: GSE13477
Set type: genes differentially expressed after treatment with a drug or compound
Resource: http://www.ncbi.nlm.nih.gov/geo/

Up-regulated or higher (271):
AAR2 ACTB ACTG1 ADRM1 ARF4 ARF6 ARL6IP1 ARPP19 ARRDC3 ARRDC4 ATF3 ATF4 ATOSA ATP5MK ATP6V0C BAG5 BANF1 BASP1 BCAS2 BCAS3 BLOC1S2 BRD2 BTF3 BTG1 BTG2
BUD31 C19orf53 C1QBP CBLL1 CCDC59 CCNB1IP1 CCNL1 CDCA5 CDKN1A CEBPB CFL1 CHCHD2 CHMP1B CIART CKS1B CKS2 CNBP COLCA1 COX8A COXFA4 DDIT4 DDX39B DDX41 DNTTIP2 DPM1
EDN1 EIF1 EIF4A1 EIF4A2 EIF4H EIF6 ELOF1 EMG1 EOLA1 EOLA2 ERH FAM168B FAM32A FAU FTH1 FTH1P5 GABARAP GABPB1-AS1 GADD45A GDF15 H2AX H3-3B HAX1 HNRNPA0 HNRNPC
HNRNPDL HRAS ID3 IER2 IER5 ILF2 IMP4 IRS2 ISCU KANSL2 KLF10 LOC150776 LRATD2 LSG1 LSM3 LUC7L2 LUZP6 MAD2L1BP MAGEF1 MAP1LC3B MDM2 MDM4 METTL16 MMADHC MRFAP1
MRFAP1L1 MRPL10 MRPL49 MRPL9 MRPS18B MT-ND2 MT-ND6 MT1F MT1HL1 MT1X MT2A MYL12A MYL12B NACA NBPF14 NBPF15 NBPF9 NCBP2AS2 NDUFAB1 NDUFB9 NDUFS5 NGRN NMD3 NME1 NORAD
NOTCH2NLA NR3C1 NSA2 NTMT1 OPHN1 OSER1 PARK7 PCBP1 PDRG1 PHLDA3 PLK1 PLK2 PMAIP1 POLE3 POM121C POMP PPM1D PPP1R15B PPP2CA PPP4R3A PRELID1 PRICKLE2 PRPF3 PSMA6 PSMB4
PSMB6 PSMC5 PSMD14 PTP4A1 PTRH2 PTTG1 PTTG1IP PUF60 RAB5IF RAE1 RAN RAP2B RBM39 RBM4 RBM8A RNF113A RNF139 RNPS1 RP9 RPL19 RPL22 RPL23A RPL24 RPL27 RPL30
RPL34 RPL35 RPL35A RPL36 RPL36A RPL36AL RPL39 RPL41 RPL6 RPS13 RPS15 RPS16 RPS18 RPS21 RPS26 RPS27 RPS27A RPS27L RPS29 RRM2B RSL24D1 RSRC2 SAC3D1 SAP18 SBDS
SCAND1 SDHAP1 SELENOK SERTAD1 SESN2 SF3B4 SF3B5 SF3B6 SGPP1 SLC25A38 SLC30A1 SLC3A2 SLC7A5P2 SLIRP SMIM26 SNHG1 SNHG17 SNHG32 SNRPB2 SNRPD1 SNRPD2 SNRPG SRRT SRSF2 SRSF3
SUPT4H1 TAF7 TBCC TERF2IP TFF1 THUMPD1 TIGAR TMA7 TMEM183BP TMSB4X TNFRSF10B TOB1 TP53INP1 TPI1 TRA2B TRIAP1 TRIM28 TRMT112 TSN TSPYL5 TUBA1B TUBB4B TXNIP UBA52 UBC
UBE2C UBE2S UQCC4 UQCRFS1 UTP3 VDAC2 WDR45B WDR83OS YRDC YTHDF2 YWHAG ZBTB21 ZFAND2A ZFAS1 ZMAT2 ZNF12 ZNF217 ZNF263 ZNF408 ZNF410 ZNG1A

Down-regulated or lower (329):
CD63 EEF1B2 IPO7 CEP15 DCAF6 RRM2 HAUS1 LARP1 NUP107 HADHB BAMBI EEF2 CS GPI ATP6V1F MELK INTS8 HACD3 DYNLT1 DEK CPNE3 MDK DSP H1-0 DHPS
YWHAQ MT-ND4 EMP2 RPA1 HSPA9 PRDX2 CA12 BNIP3 GNL3 LGALS1 GCSHP5 GDI2 PABPC4 EIF3E HSP90AA1 CSDE1 RFC4 HMGB3 KLHDC2 CETN3 RRM1 HOOK2 DUT SEMA3C PUS7
MCM2 TSKU MEA1 UBE2T PAXIP1 KRT8 HEBP1 RPL7A PAICS PPA1 LOC100506847 TIMMDC1 HSPB1 GGCT IARS2 MCM3 STARD10 IDH2 IER3 RPL12 MTHFD1 CD9 BRIP1 ARPC1A PMPCB
ANP32B DNAJA1 RPA3 SAPCD2 RPL3 HSPA8 TMEM14A AP2M1 PGAM1 EIF4B TPD52L1 ATP5PD TFAP2C PRDX1 MCM7 NCAPG2 HSPE1 SDHA JAGN1 DARS2 BEX3 PRDX4 TSPAN13 NUCKS1 SLC38A2
UQCRC2 NCOA3 ACLY RPS2 ATIC PPP1CA PTGES3 ATAD2 SLC38A1 ESD CCT2 MLPH NONO SLC25A5 MRPL3 SHLD2 VDAC1 CUTA HSPA1B MTCH1 SFN RMI2 DARS1 MORC2 MIR1244-3
MAPK6 EFEMP1 DHTKD1 PKM KRT19 NAP1L1 HSPB8 HMMR MAL2 RAD21 BAG3 MYO5C DDX1 HLTF PLS3 FDFT1 GMNN THOC7 PRIM1 CCND1 HMGB1 PSMC6 HADHA SNRPD3 PDCD10
SLC26A2 MCM6 SCD SNHG16 APEX1 IARS1 EPCAM FTL HIF1A LYSMD2 AARS1 DBI SNRPB GTF2IP1 NDUFS2 PTDSS1 NPY1R TNNT1 DLD FBP1 MT-ND3 PDIA6 AHSA1 TOP2B HAT1
CANX CIAO2A LTA4H REEP5 RARS1 TM9SF2 CLDN7 GABARAPL2 HNRNPA3 TMEM14C SLC25A6 QARS PCLAF PPP1CC S100A10 PTMAP5 GSTM3 LDHA MARCKSL1 DDR1 MYOF INSIG1 EIF2A MT-CO1 HSPH1
MRPS21 PTPRO PABPC1 MORF4L1 GET1 LYPLA1 KTN1 MAT2A MYC ATP5PF UHRF1 GSTO1 ATRAID TMSB10 NOP58 SRSF9 CMC2 CLTC ALG8 CCT4 UNG TKT SLC7A5 ECHS1 XPOT
EMC2 NARS1 BZW2 MTERF3 LAPTM4B DCPH1 PNRC2 IMPDH2 EEF1A1 RANBP9 TCEAL4 DHCR7 H4C3 ENO1 UBA2 RNASEH2A PTMA RPN2 NDUFA1 NPEPPS IRX3 TFRC MT-ATP6 IDI1 RPL18AP3
GINS1 ASS1 TRIP13 TUBB CERS2 DDB1 SEMA4C AP3S1 TSEN34 MRPL15 ISOC1 HNRNPAB H3P6 NOL11 KARS1 ANXA6 OSBPL9 SUPT16H CBX3 HSP90AB1 EIF2AK1 HSPA1A CDK4 CLDN3 STAU1
CTNNA1 TMEM14B TRIM37 NPTN RUMY4 MT-CO3 NUCLEOLIN TMEM205 TMX1 SIAH2 CYFIP1 NPM1 PRDX3 RAB13 SPPL2A CDH1 PRDX6 RBBP7 NHERF1 PFKM CDIPT PRXL2A PSME1 RHOBTB3 YBX1
DDX5 TMBIM4 CDK2AP1 RPL29 HSPD1 ZCRB1 CRABP2 EIF3CL EIF3L DHX15 MSH2 SLC39A6 PSMG2 PABPC3 NUP37 MEPCE RPS4X ADAR LOC440434 NDUFV2 ARPC1B CSE1L PDCD4 HDAC1 EEIG2
METTL23 MGAT4B GTF2I MT-CO2
